Gene set: PIWIL2
Species: Homo sapiens
Database: Harmonizome dataset CM4AI KOLF21J CRISPRi Gene Perturbation Atlas
Description: piwi-like RNA-mediated gene silencing 2. PIWIL2 belongs to the Argonaute family of proteins, which function in development and maintenance of germline stem cells (Sasaki et al., 2003 [PubMed 12906857]).[supplied by OMIM, Mar 2008] (NCBI Entrez Gene Database, 55124)
Set type: gene perturbation
Association: gene-gene perturbation associations by differential expression of gene A following perturbation of gene B
Measurement: gene expression by RNA-seq

Increased expression (239):
AKR1B15, LY96, PRICKLE4, ASIC3, AVP, AGXT2, FRK, TEX101, ANKRD1, MYOT, IL22RA2, DNAH12, ANXA10, MGAT5B, NPPB, SRMS, RAET1E, MORN5, OR1L8, LOC124906010, CACNG3, HPGDS, ST6GALNAC2, ADGRG7, ETV3L,
SPHK1, SMIM35, HLX, DLL4, OR2Z1, AMTN, TRIM15, SDR9C7, MUC21, ALOX15, CRYGC, USP28, IGFL3, SLC6A5, LRRD1, LAPTM5, SOWAHB, TEX13B, RSPO3, SLC30A4, NEU4, OR52W1, MYOM3, MS4A14, GIMAP5,
SPINT3, SSMEM1, PERM1, CELA1, KHDC3L, CEP295NL, MYBPC3, GLRA3, AOC1, CDKN2B, FFAR4, C1orf141, OR2I1, SPEM1, ASB11, FMOD, OR6F1, SLC2A2, IQCF1, ATG5, NHLH1, FCMR, ACER1, TRAPPC3L, H4C15,
H4C14, DUSP29, CCN5, LORICRIN, H1-6, SEPTIN14, SELE, MCHR2, SPATA22, UGT2B4, OR7D2, PTP4A1, LOC128125816, ZSWIM2, DSG1, PLEK2, CLDN2, PCDHA7, FPR1, SLC22A10, NR1I3, OR2AT4, CSAG2, ZG16B, LRRN4CL,
LTK, IL16, TAS1R2, PLB1, SCRT2, ZIC4, CFHR5, TRPC5OS, HKDC1, MCIDAS, PLA2G4D, KLK11, SPRN, OR13A1, KIAA1210, TBC1D21, SST, ASTL, WDFY4, EPO, CARNS1, NPAS4, OR14A16, GCM2, ITGB3,
PLA1A, IL40, MCCD1, TPSB2, LAIR1, UGT2B11, EMX2, KLHL41, TAS2R50, SMIM23, NPBWR1, CERKL, EDN3, RAD21L1, ERICH3, TTC9B, FNDC8, OR1E1, SHISA8, ANKRD2, ST18, IL33, CLNK, OR13G1, EFCC1,
FAIM2, SERPINB7, PLA2G5, DMRTB1, EVI2A, FOXS1, OR5A2, ANXA2R, IFITM10, SSX3, MAGEA12, OR4D2, TMPRSS12, TGM6, HSD11B1, TPPP, CD3D, LYPD5, GREM1, NIM1K, ANXA1, VRK2, ADAM20, LAT, NPW,
ATF6, ANKRD42, TMEM35B, RRAGB, TBXA2R, REEP1, TPGS2, CACNA1C, TMEM164, YY1AP1, ANK2, COA7, GFRA1, ARF3, SAMD3, GINM1, CHCHD7, SLC1A4, VWA3A, LPP, GJA9, AREL1, SLC44A3, ADRA2B, TEX2,
RYR1, MX2, AADAT, IGF1, GPR3, CSF1R, PHF24, RABGAP1L, SLC22A17, PPP1R14B, PPP2R3A, B3GAT2, KIF13A, AXIN1, GPX2, DDAH1, SULT4A1, NUAK2, PRKCSH, RPS27A, GET1, ZNF391, AHCYL2, SESN3, ACER2,
BIRC6, CLSTN2, ZFP42, VTCN1, YY2, MAPRE2, C2CD2L, OVGP1, OTP, EBF4, GPRC5A, FAM167B, EXPH5, TSR2

Decreased expression (102):
PLA2G10, H3C14, KCNJ8, TXK, CHD5, GIP, SLC6A3, SLC6A2, MYBPHL, HES3, ZNF98, TBC1D26, PCDHB12, TUBB1, SLC22A9, ETV7, SLC5A9, NCCRP1, NXPH4, FAM221B, MANSC4, LRG1, CALML6, LRRC32, TMEM139,
IFITM5, SLC2A5, ACSBG1, PLCD3, TCAP, OR2T8, CAPN9, UNC5C, CAGE1, GATA4, FBLN7, LRRC73, CPA2, MEIG1, APIP, GPR139, PRDX1, MLKL, CKS1B, METTL6, FAM89A, LONRF1, SRPK1, ETS2, UNC13B,
SCARA5, TMEM190, NUP98, RPH3AL, TBC1D20, SEMA4B, ZNF638, PLSCR2, ALK, TRIM68, LYSMD1, RIBC1, HSD17B1, ABCC2, RAD21, KHDC1, PHC2, SPATA20, RFFL, RPS11, PHF13, S1PR1, CFAP144, DYNLL2, MMP28,
ATAD1, DNAH9, ADCK2, WDR5, HAPSTR1, MTF2, PCCA, MEF2D, MSH3, COCH, UNC5B, RNF139, MAGED2, SLC5A10, SENP2, CCDC181, UBE2C, RNASE1, MINAR2, SPMIP2, ZNF169, KLF10, NALF2, FABP3, RICTOR,
TRIM38, DTD1
